# LJP006 HCC515 24H-XMD11-85H-10

Organism: Homo sapiens
Source: Enrichr library LINCS L1000 Chem Pert
Set type: genes differentially expressed after treatment with a drug or compound
Resource: https://clue.io/

Up-regulated or higher (63):
ACAT2 ACLY AKR1B1 ALDOC ARG2 BTG2 CCR2 CD9 CDKN1C CHN1 CSTB CX3CR1 CYP4B1 CYP51A1 DHCR24 DHCR7 DPYSL2 EZR FADS1 FADS2 FDFT1 FDPS FGL2 H2BC21 H2BC8
HLA-DQB1 HMGCR HMGCS1 IDH1 IDI1 IGFBP2 INSIG1 LDLR LMO3 LPCAT1 LSS ME1 MEGF9 MSMO1 MTSS1 MYCL NEB NPC1 NPTX2 NQO1 PHLDA2 PPL RALGDS RPS4Y1 SC5D
SCD SCNN1A SLC27A3 SQLE SQSTM1 SULT1C2 TACSTD2 TM7SF2 TNNT1 TOR1A TUBA1A ZDHHC11 ZNF395

Down-regulated or lower (52):
- GBP2 (guanylate binding protein 2)
- ACTA2 (actin alpha 2, smooth muscle)
- TNFAIP3 (TNF alpha induced protein 3)
- LAMB1 (laminin subunit beta 1)
- KYNU (kynureninase)
- PYCR1 (pyrroline-5-carboxylate reductase 1)
- BST2 (bone marrow stromal cell antigen 2)
- FXYD5 (FXYD domain containing ion transport regulator 5)
- MYLK (myosin light chain kinase)
- TESC (tescalcin)
- RRM2 (ribonucleotide reductase regulatory subunit M2)
- PROM1 (prominin 1)
- IGFBP3 (insulin like growth factor binding protein 3)
- TPM1 (tropomyosin 1)
- SORBS1 (sorbin and SH3 domain containing 1)
- TM4SF1 (transmembrane 4 L six family member 1)
- CXCL8 (C-X-C motif chemokine ligand 8)
- MSX1 (msh homeobox 1)
- TYMS (thymidylate synthetase)
- INPP4B (inositol polyphosphate-4-phosphatase type II B)
- UBE2D3 (ubiquitin conjugating enzyme E2 D3)
- TSPAN13 (tetraspanin 13)
- SPINK1 (serine peptidase inhibitor Kazal type 1)
- IFRD2 (interferon related developmental regulator 2)
- ZFP36L2 (ZFP36 like 2 zinc finger CCCH-type)
- RAB25 (RAB25, member RAS oncogene family)
- EFHD1 (EF-hand domain family member D1)
- AGR2 (anterior gradient 2, protein disulphide isomerase family member)
- CCNF (cyclin F)
- COL4A2 (collagen type IV alpha 2 chain)
- KDELR3 (KDEL endoplasmic reticulum protein retention receptor 3)
- APOBEC3B (apolipoprotein B mRNA editing enzyme catalytic subunit 3B)
- HMGA2 (high mobility group AT-hook 2)
- HNRNPD (heterogeneous nuclear ribonucleoprotein D)
- PAICS (phosphoribosylaminoimidazole carboxylase and phosphoribosylaminoimidazolesuccinocarboxamide synthase)
- FKBP11 (FKBP prolyl isomerase 11)
- COL4A1 (collagen type IV alpha 1 chain)
- EIF5A (eukaryotic translation initiation factor 5A)
- EIF4E (eukaryotic translation initiation factor 4E)
- CFI (complement factor I)
- TTR (transthyretin)
- GABRP (gamma-aminobutyric acid type A receptor subunit pi)
- SORBS2 (sorbin and SH3 domain containing 2)
- RCAN1 (regulator of calcineurin 1)
- EFEMP1 (EGF-like fibulin extracellular matrix protein 1)
- KIF20A (kinesin family member 20A)
- COL5A1 (collagen type V alpha 1 chain)
- ERAP2 (endoplasmic reticulum aminopeptidase 2)
- ALDH1A3 (aldehyde dehydrogenase 1 family member A3)
- IGHM (immunoglobulin heavy constant mu)
- KCNMA1 (potassium calcium-activated channel subfamily M alpha 1)
- PLAAT4 (phospholipase A and acyltransferase 4)
